# GRIN1

Organism: Homo sapiens
Source: Harmonizome dataset LINCS L1000 CMAP CRISPR Knockout Consensus Signatures
Set type: gene perturbation
Association: gene-gene associations by differential expression of gene A following perturbation of gene B
Measurement: gene expression by L1000 assay

glutamate receptor, ionotropic, N-methyl D-aspartate 1. The protein encoded by this gene is a critical subunit of N-methyl-D-aspartate receptors, members of the glutamate receptor channel superfamily which are heteromeric protein complexes with multiple subunits arranged to form a ligand-gated ion channel. These subunits play a key role in the plasticity of synapses, which is believed to underlie memory and learning. Cell-specific factors are thought to control expression of different isoforms, possibly contributing to the functional diversity of the subunits. Alternatively spliced transcript variants have been described. [provided by RefSeq, Jul 2008] (NCBI Entrez Gene Database, 2902)

Increased expression (250):
SERPINA1, MMP7, LCN2, CCL20, CXCL1, AMDHD2, G0S2, MUC5B, CYP1B1, CHST2, POU2AF1, LTF, TSPAN8, CST1, LEF1, OLFM4, NVL, MMP9, INHBA, CXCL3, MMP12, PCP4, PRKCB, CXCL8, DDAH1,
NUAK1, LIPG, RAMP1, NFATC3, NELL2, CDC42EP3, CYBB, MAFB, CSGALNACT1, RGS4, LGR5, PAN2, TGFA, NEAT1, PID1, S100P, HS2ST1, HSPH1, PTK2B, GADD45A, CCL5, CIAO3, KYNU, RGS10, RFK,
MMP14, LY75, MDK, TFPI2, FGL2, DEGS1, CEACAM7, DPEP1, FABP1, PTGS2, REG1A, CYP27B1, PLN, COL6A2, HSPA1A, IPO13, CXCL9, MICAL2, MMP1, SMAD7, GPX2, TFRC, ACSL3, H2BC12, SMYD2,
CFTR, ZFPM2, SERPINF1, SPOCK1, BBLN, ADO, NUDT4, DES, APOL1, CXCL2, VOPP1, HCK, PIEZO1, RBM34, COL9A2, CD44, DMBT1, ZBTB18, GNAS, PITPNM1, NT5E, LAMC2, IGFBP1, H2BC5, AGR2,
LAMB3, IGFBP5, BCL2L2, ARPP19, AOC1, TIMM17B, ASS1, SLC7A1, NSMF, NPTX1, RAD23B, LPAR6, LOXL1, CD79A, FCN1, SATB2, CD7, CCL4, JAG1, CD27, S100A8, LGALS2, CST4, LTB, FYB1,
ORM1, BIRC3, RNF6, DGKZ, LGALS4, ATP2B2, CAMP, H2AC6, ARL8B, TMC5, KIF5B, GEM, CHMP4A, PLAAT4, CYP11B2, AOPEP, IL6, PDGFC, SRRM2, COL16A1, BGN, GZMK, IRS1, PKP1, NCF1C,
SCO2, COCH, HLA-DOB, WDR7, TCN1, SLC20A1, AHSG, LSM5, NHS, NUPR1, GMDS, AKR1C2, MRPS2, EFHD2, SLC6A14, CD3D, HTRA1, TRPM4, SOCS2, TMEM132A, DKFZP586I1420, LRP3, TM9SF3, LAMB1, CEACAM1,
TMPRSS4, LEFTY1, SKIC2, PTPRO, CHI3L1, CLEC11A, IL17RB, HLA-DQA1, TAPBP, RAB29, CAPN3, TESC, MICALL2, P2RY13, MAPK6, SV2B, EML3, CXCL5, CDCP1, PLBD1, CLDN3, PDLIM4, MUC13, CDKN1A, TRPV6,
PPP3CA, FAM120A, HBZ, TWF1, GABRP, CEL, IL2RG, TEX10, DEFA4, UCP2, VEGFA, SRCAP, RNF167, FGR, TMEM158, PTPRCAP, BCL2A1, PALM, CMPK1, FPR1, FCER1G, NEDD4L, CTSH, CD4, C2orf72,
CCNI, REPIN1, FTH1, AFP, CHKB, MORN1, COPS2, PSAP, AACS, SERP1, GZMA, OSBPL3, CCP110, APBA2, CCL19, FXYD2, TNFRSF1B, SIGLEC15, PGAP6, COL7A1, ELAVL3, CDC14B, ABL1, TCAP, ROBO1

Decreased expression (249):
MAP7, SSBP2, CLU, SELENOP, HOPX, HPGD, RNASE1, PDGFD, LAPTM4B, AUTS2, GUSBP3, AQP1, FBXO11, CRABP2, COL4A5, COG7, SPINK2, PBX3, PLAGL1, NPR3, ADIRF, CRIP1, SPRR3, PXDN, CPA3,
TENT5A, FMO2, TYRP1, TMEM47, FABP5, HILPDA, TGFBR3, PMP22, MYOF, FTO, NTS, NES, FAM30A, IFI16, PLSCR4, TRMT2B, TFAP2C, TUBB2A, FGFR3, IL13RA2, PDLIM1, SCGB1A1, SERPINB3, XPO7, FOXF1,
CGA, HOXB2, PHACTR4, DAB2, CYB5A, COL4A6, IFITM2, NAT1, GSTA1, SPON1, COPA, SLC17A5, GPC4, PBX1, SLC27A2, BBOX1, PEX3, RHOH, NPTX2, RASSF2, BST2, SRSF1, ECM1, AHNAK2, SPRY1,
RNF125, CD99, FSTL1, HMG20B, GYPC, SEMA6A, LAGE3, ATP8B1, ENPP2, BEX3, CFH, VPS72, TRAM1, S100A7, PLP1, STAT3, ACTB, NDFIP1, PTPRZ1, WASHC4, PLIN3, BMP4, LCP1, TACC1, SPRR1B,
HIP1, IRX5, CHEK1, DNMT3B, RPS6KA2, ZNF264, MEOX2, IFI27, NPIPB3, PTHLH, TPBG, HERC5, CPM, ZSCAN31, ABLIM1, IGFBP6, SPAG6, MATN2, HAL, DEPP1, KLK8, SRPX, FBN2, ID4, CD36,
DUSP11, FZD1, CYP4B1, PDZK1, LITAF, IFIT1, RDX, IMPA2, B3GNT2, TPM4, RBPMS, HHEX, ZNF395, RGCC, EIF1AY, KLK7, JAM2, TKTL1, VCL, ARMCX2, TANK, STEAP4, SKP1, DCHS1, AQP3,
CPNE1, EREG, ATP5PD, LGALS1, MFSD6, SERPING1, JPT1, RSAD2, TMEM14A, TMEM100, PIK3C2B, SNX7, LEPR, RALGPS2, NLRP2, IDS, NUP85, PUF60, CNTN1, GPM6B, OSR2, CREM, CERS2, NIBAN1, OAS2,
COMMD10, ZNF160, ME2, MAGT1, FLI1, EZR, HSPB1, SERPINB4, PCSK1, KRT18, SLC15A2, SEMA3A, PEX7, RAB38, ZNF652, GATM, KRT13, TOX, PRDX1, REXO2, TAGLN2, NQO2, SPP1, LRIG1, TNFRSF1A,
SSPN, ADAM10, SMARCA1, TRIM58, PPIC, CAVIN2, ALCAM, UNC13B, FMO1, ZNF750, DAAM2, DHTKD1, SPTBN1, TAF9B, SLC16A4, HBS1L, ADGRE1, TIMM22, RIGI, SPRR1A, STK10, HMGCS2, IFITM3, ECHDC3, ABCD3,
LRRC37A3, TCTA, ERGIC3, LYVE1, IL1R1, HMBOX1, BDNF, ACTR10, PDZD2, HMGN5, BCL11A, TSPAN13, SEL1L3, WWTR1, TRIM22, RBM3, UBB, MEIS1, KIF16B, TMEM45A, TRDMT1, HSD17B4, MALL, SCEL

Link: https://ncbi.nlm.nih.gov/gene/2902
